Gene list: CCL22
Species: Homo sapiens
Database: Harmonizome dataset LINCS L1000 CMAP CRISPR Knockout Consensus Signatures
Description: chemokine (C-C motif) ligand 22. This antimicrobial gene is one of several Cys-Cys (CC) cytokine genes clustered on the q arm of chromosome 16. Cytokines are a family of secreted proteins involved in immunoregulatory and inflammatory processes. The CC cytokines are proteins characterized by two adjacent cysteines. The cytokine encoded by this gene displays chemotactic activity for monocytes, dendritic cells, natural killer cells and for chronically activated T lymphocytes. It also displays a mild activity for primary activated T lymphocytes and has no chemoattractant activity for neutrophils, eosinophils and resting T lymphocytes. The product of this gene binds to chemokine receptor CCR4. This chemokine may play a role in the trafficking of activated T lymphocytes to inflammatory sites and other aspects of activated T lymphocyte physiology. [provided by RefSeq, Sep 2014] (NCBI Entrez Gene Database, 6367)
Link: https://ncbi.nlm.nih.gov/gene/6367
Set type: gene perturbation
Association: gene-gene associations by differential expression of gene A following perturbation of gene B
Measurement: gene expression by L1000 assay

Increased expression (250):
MAP7, NFATC3, SSBP2, GET1, APLP2, FIS1, CDS1, DCLK1, SPRED2, CYP1B1, STEAP3, TGFBI, COPS7A, TBC1D9, HERPUD1, TCF4, ESR1, DNAJA3, OLFM1, GARS1, HLA-DQA1, EXPH5, KAZN, GRIA2, SELENOP,
REEP1, ABCB6, AZGP1, LIMCH1, DEGS1, SLC39A6, TMSB15A, CLU, STAT3, MAP3K5, PPL, SH3BGRL, MPZL2, CTSH, SPINK2, FAM3C, DEPTOR, CPE, CD40, GNA11, LOXL1, SEMA3C, KANK2, TSPAN13, RNPS1,
HCRT, SORBS2, PCP4, CYP4B1, GALNT3, NBPF10, ST6GALNAC5, ARHGAP29, SGMS1, QPCT, SPEN, FUCA1, FRY, FGF13, CHI3L1, KCNK3, CPB1, RASA4, FCER1A, CST6, DUSP5, PLPP3, PHACTR2, HBB, CHD9,
HACD1, ANGPT1, GPX3, DSE, PRKCB, PPP1R3C, RAPSN, GNAS, TTC3, HSD17B2, IARS2, CCL19, HHEX, CCNG2, DHCR7, SLIT2, SOSTDC1, PDGFC, TSPAN7, PLK2, CADM1, CBFA2T3, TNC, NEFH, MLPH,
MN1, ARNT2, PEA15, TACSTD2, COL4A3, PDAP1, MEIS1, MET, HNMT, SOX11, AQP1, ADO, GSN, ARID1A, PAFAH1B1, CELSR1, LRBA, MSMO1, KCNS3, ITPR1, EPHX1, IRF8, TSC22D1, INPP5A, DHCR24,
ARB2A, TBL1XR1, RERE, SPRY1, NUMA1, ARMCX2, PER3, SLC6A15, ELN, ACKR1, PRPF19, AGPAT5, TRIM37, LEPR, ENSA, OBSL1, FCER2, AP2M1, PRDX2, SLC19A1, RXRA, TIMELESS, CD1C, STAM, RUFY3,
CRIP2, MREG, ZKSCAN1, PRKAR1A, SLC9D1, RAD23B, NUAK1, KIF20A, ESRP1, SIDT2, IDH2, SFTPC, DPYSL3, SLC44A4, PANK3, NOTCH2, CD82, DHRS11, P4HB, LANCL1, TIMP3, MAT2A, G0S2, ADARB1, ORC1,
RAB38, MANSC1, ZBED1, OSMR, SH3BP4, INSIG1, BLTP2, MEPCE, CCDC47, SLC37A4, BEX4, EIF4G1, SMARCA4, SCARB2, RAI2, TM7SF2, CYP2B6, NEK2, GPNMB, DNASE1L3, PFKM, FKBP1B, TPD52L1, DEAF1, SRPRA,
L1CAM, CHN1, SERINC5, CIT, BANK1, ADAM28, CLGN, BCL11A, FBXO21, ST18, SETBP1, PDE2A, MGLL, TNFSF13B, LUM, ATP8A1, DPYSL2, CEP15, RUBCN, KCND3, LTF, DYNLL1, IFT122, SLC26A2, SC5D,
SLC1A1, RETREG2, DDB1, SOX9, SRRM2, CEP350, ESRP2, SRSF1, EFR3A, ENPP2, CBX6, DPT, BTBD3, UBE2G2, LIMA1, AHR, PRSS8, SCGB2A1, IGFBP5, SRP9, SLC25A6, ERMP1, NPY, SLC33A1, VARS1

Decreased expression (248):
MT1X, MAGEA3, MT1H, STXBP2, ISG20, CXCL8, MT1HL1, MT2A, SERPINB2, MT1G, GPX2, MT1F, PI3, MT1E, COL5A2, REG1A, AOC1, RARRES1, LCN2, GCH1, PLS3, IFI27, BAMBI, UPP1, S100A9,
CHAC1, MAGEA12, HS2ST1, HSPA2, GNLY, TIMM22, JPT2, CXCL1, S100A8, RCAN1, ADM, CALB1, AKR1B10, S100P, F2RL1, FABP5, PTHLH, GATA6, SAMSN1, CA12, TMEM176A, TMEM176B, LGALS4, GJA1, TNFAIP3,
SYNM, AK4, KCNJ16, KLK10, SRPX2, PITX3, PIM1, SPINK1, IL1R2, TKTL1, BCL2A1, MERTK, ROBO1, IL7R, DPEP1, HSPB1, PFKFB3, OASL, FGB, DKK1, ELF3, IFITM1, FXYD5, TNNT1, SULF1,
C3AR1, CDH17, CXCL5, CRELD2, POSTN, ACAT2, CCL5, TLR4, RGS10, MAL, GBP1, DHRS9, MTUS1, TCN1, IRF1, EVI2A, ADH5, SMAGP, CEBPD, RTP4, ANXA1, NSG1, JMJD6, FGFR4, IFI6,
SRGN, CFD, HSPA6, MEG3, FCGBP, GBP2, CNTN1, KRT14, ALDH1A1, MKNK1, NKG7, OPHN1, CRCT1, PRAME, IFITM2, GZMK, PARP12, IFIT3, CXCL3, GABRP, LGALS3BP, CDC42SE1, SPRR2B, HGD, NAT1,
INSL3, CLEC2B, EFEMP1, SLC12A2, F3, ARSL, PLK1, ABCG2, TNFSF4, HNRNPH1, MUC5B, GPR65, MINK1, TMEM14A, CCL20, ACKR3, FERMT1, TMEM140, PIK3IP1, BPGM, MAGEA1, STK10, LGALS13, S100A11, EDN1,
PLCG1, THBS4, TSPO, PRF1, FBN2, NMRK1, DENND3, NCF4, MNAT1, SELE, SALL1, GOLGA8H, CASP10, IL32, IL15, YWHAE, PRKD1, DIPK1A, GRK5, CST1, GCNT3, CASP1, S100A12, PPT1, KRT81,
ITK, SAT1, MSX1, PENK, CHST7, SFN, ELOVL2, WARS1, TP53I3, UBE2L6, GPSM3, TCIRG1, AREG, FKBP11, ATF3, IFIT2, MMP11, DSG3, GFPT2, PLP1, ZNF706, SPRR3, LAMB1, RGS4, CIAO2B,
OSTF1, PLOD2, ABCA8, UNC45A, GZMA, APOBEC3A, CREM, ERAP2, PRTN3, CAPN3, KRT13, KCNJ15, RELB, REG3A, KLK13, CDH2, PGF, NFKBIA, FCGR3B, LRP4, ICAM2, ALOX5AP, VNN2, AKAP12, ASS1,
RIPK2, PLAAT3, MME, LAIR1, SLIRP, HBEGF, CX3CL1, SH3GLB1, SLC7A7, PAN2, XAF1, STAT4, PNMA2, CRYAB, ELF1, BBOX1, MUC4, CEACAM7, CD53, IMPA1, MRPL18, BCL3, SAMD9
